# Benzocaine-1100 mg/kg in Corn Oil-Rat-Liver-1d

Organism: Rattus norvegicus
Source: Enrichr library DrugMatrix
Set type: genes differentially expressed in rat or human cells and tissues after a compound
Resource: https://ntp.niehs.nih.gov/drugmatrix/

Up-regulated or higher (313):
Acaa2 Acadl Acads Acat1 Acox2 Adi1 Adora3 Adra2b Adtrp Auh Ahcy Ak3 Akr1c14 Akr1d1 Akr7a3 Alas2 Aldh3a2 Ammecr1l Apcs Apoa1 Apoa2 Apoc1 Apoe Araf Arf4
Arf5 Arl1 Arl8b Asgr1 Atp5f1d Atp5mc2 Atp5mc3 Atp5pb Atp6v1f Azgp1 Bcap31 Bcas2 Bmp1 Bri3 Bsg Btbd1 C13h1orf115 C1h11orf98 C4bpb C5l1 Camk1 Canx Cavin3 Ccl6 Cd63
Cdc50a Cdo1 Ceacam1 Cebpa Cept1 Cert1 Ces1c CES5 Chka Churc1 Clk3 Cmpk1 Cnn3 Comt Cops9 Cox7a2l Cpq Cpt1a Cstb Ctsf Cxxc5 Cyb5a Cycs Cyp1a2 Cyp2a2
Cyp2c6 Cyp2e1 Cyp3a18 Cyp3a23-3a1 Cyp51 Dcxr Decr1 Dhtkd1 Dmgdh Dnaja2 Dnajc12 Dohh Dpys Dstn Dusp11 Dusp7 Ebpl Eef2 Ehhadh Eif4ebp1 Eif5 Emc3 Enpp2 Ephx1 Ephx2
Erlin1 Exosc4 Fabp7 Fads1 Fads2 Fdft1 Fetub Fgf9 Fmo3 Fmo5 Fndc3a Fth1 G0s2 Gadd45a Gamt Gars1 Gc Gch1 Gchfr Gckr Gclm Gdi2 Gemin6 Gjb1 Glod4
Glod5 Glyatl2 Grpel1 Gsta2 Gstm1 Gsta3 Gstt3 Hacl1 Hadh Havcr1 Herpud1 HIAT1 Hibadh Hprt1 Hrg Hsd17b10 Hsd17b2 HSD3B Hspa8 Hspe1 Idi1 Il1rap Isca2 Ivns1abp Lamp2 Lamtor2
Lcat Ldhal1 Lias LOC679725 Map2k5 Marchf6 Mbl1 Mdh2 Mgmt Mmp2 Mpnd Mrpl16 Mrpl28 Mrpl32 Mrpl9 Mrps23 Mrps33 Mrps35 Mxd4 Naxd Ndfip1 Ndufa5 Nipsnap3a Nlgn2 Nme2
Nme3 Npm1 Nudt16l1 Nudt4 Nupr1 Osgin1 P4hb Pabir1 Paics Pbld1 Pcbp1 Pck1 Pdia4 Pecr Pef1 Pemt Pfdn5 Pgcka1 Pgrmc1 Pigr Plbd2 Poglut1 Pole4 Pon2 Pop5
Popdc2 Ppp1cb Prdx1 Prdx4 Proc Psat1 Psma4 Psma6 Psmb7 Psme1 Psme2 Psph Ptcd3 Rab5if Rarres2 Rbis Rbks Rbm39 Rbp1 Rcl1 Retreg1 Retsat RGD1564906 RGD1565157 Rnase4
Rnf128 Rnf130 Rnf19a Rnf5 Rpl6 Rpp14 Rps11 Rps20 Rpsa Sc5d Sccpdh Scn4a Scp2 Sdcbp Sdf4 Sec11a Selenof Selenop Serbp1 Serpina10 Serpina3n Shfl Skic8 Slc10a1 Slc22a1
Slc25a20 Slc27a2 Slc2a2 Slc37a4 Slc3a2 Slc40a1 Slc6a13 Smad5 Smim14 Snrnp27 Snw1 Snx2 Snx5 Sod1 Spp2 Srsf11 Stbd1 Stradb Sult1b1 SULT1C1 Sult1e1 Sult2a1 Tacr1 Tagln2 Tarbp2
Tardbp Tbca Tfrc Thap3 Timm23 Timm8a1 Tmbim6 Tmem150a Tmem256 Tmem53 Tmt1a Trir Tsen34 Tspan12 Ttc1 Txn1 Uba2 Ube2b Ubl3 Ugdh Ugp2 Ugt2b15 Upb1 Uqcrc2 Urod
Use1 Vdac3 Vegfa Vps29 Vtn Washc3 Xylb Yipf1 Yipf5 Zfand6 Zfp260 Zfp655

Down-regulated or lower (287):
Aadat, Abca8a, Abcb11, Abcc6, Abhd2, Abi1, Acaa1b, Acadm, Acly, Acox1, Acsl4, Acss2, Acta2, Acy1, Adh1c, Adipor2, Agpat2, Aifm1, Akap4, Akr1a1, Alb, Amfr, Ang, Anpep, Apoa5,
Apoo, Arap1, Arhgef19, Asic3, Tat, Atp1b1, Atp5f1a, Atp5po, Atp6v0b, Avpr1a, Babam2, Bach1, Bckdhb, Bmal1, Btg2, C18h18orf32, C1qa, C3, C5h1orf50, C9, Ca3, Ccs, Ccz1, Cd14, Cd302,
Cd36, Cd74, Cela1, Cisd1, Cisd3, Clpx, Cmc1, Cmtr1, Copz1, Coq9, Cox7b, Cp, Cpb2, Cpn1, Crat, Crot, Csad, Ctsh, Cxcl12, Cxcl9, Cyp17a1, Cyp2c11, Cyp2f4, Cyp7a1, Ddc,
Depp1, Dexi, Dgat2, Dhrs1, Dio1, Dlc1, Dnajc3, Dnase1l3, Dusp2, Echdc1, Echdc2, Echs1, Eef1b2, Eef1g, Enpp3, Erp29, Etfb, Ethe1, Fabp1, Fam120a, Fasn, Fbp1, Fbxo9, Fermt2, Fgb,
Ftcd, Furin, G6pc1, Gbe1, Ghdc, Gk, Gldc, Glul, Gnb1, Gnmt, Grhpr, Gucy1b2, H1f0, Haao, Hao2, Helz2, Hmga2, Hpn, Hsd17b6, Hspa5, Icam1, Id2, Ier2, Immt, Insig2,
Ip6k1, Irf7, Itih4, Jun, Kank1, Katnbl1, Kcna2, Khk, Lamtor1, Laptm4b, Ldha, Lman1, LOC100125365, LOC120101643, LOC302085, Lrp1, Lypla1, Mat1a, Me1, Mgat4b, Mgst1, Micos10, Mif, Mims1, Mrps5,
Mrps7, Mtarc2, Mtch2, Nap1l4, Napa, Ndufaf8, Ndufb11, Ndufb8, Ndufs7, Nedd8, Nfe2l2, Nop9, Nrep, Nsdhl, Ola1, Optn, Orm1, Pah, Pdia3, Pgam1, Pgap6, Pgk1, Pgrmc2, Phb2, Phlda3,
Pigl, Pitpnb, Pkdcc, Pmpca, Pmvk, Pnrc1, Pnrc2, Polr2f, Ppa1, Ppcs, Ppdpf, Ppp1r3c, Prelid1, Prodh1, Prodh2, Prph, Psma5, Psmb3, Psmd11, Psmd2, Psmd3, Psme4, Psmg1, Pts, Pttg1ip,
Pxmp2, Pxmp4, Rab38, Rack1, Ran, Rbbp7, Rdh7, RGD1309362, RGD1561181, Rida, Rmnd1, Rpl10, Rpl10a, Rpl12, Rpl29, Rpl32, Rpl39, Rps15, Rps17, Rps3a, Rps6, Rps8, Rrp7a, RT1-Da, Samm50,
Sar1b, Sdc2, Sdhb, Septin9, Serf2, Serpina3c, Serpina3m, Serpind1, Serping1, Serpini2, Shmt2, Slc19a2, Slc22a18, Slc22a7, Slc25a25, Slc34a2, Slc39a4, Slco2b1, Slpi, Smpd1, Sparc, Spc24, Spcs3, Srrm2, Srsf5,
St3gal6, Stac3, Stard7, Stmn1, Sult1a1, Sumo3, Swi5, Tgoln2, Tln2, Tm9sf2, Tmed10, Tmed7, Tmed9, Tmem14c, Tmem176a, Tmem205, Tmem97, Tpt1, Tsc22d1, Tsku, Tst, Tuba1b, Tubb4b, Tubb5, Ube2l6,
Ubqln1, Urah, Uso1, Usp18, Usp3, Usp38, Vamp4, Wbp11, Wdr83os, Wfdc2, Ywhag, Zfp36l1
